AZD-7648_LOX-IMVI
Homo sapiens, Harmonizome dataset Tahoe Therapeutics Tahoe 100M Perturbation Atlas

AZD-7648 perturbation in LOX-IMVI cell line (Tahoe Therapeutics)

Set type: drug perturbation
Association: gene-drug perturbation associations by differential expression of gene following drug perturbation
Measurement: gene expression by RNA-seq

Increased expression (100):
RPS6, RPS3, EXT1, HSP90AA1, NPM1, DTNA, AKAP12, HSP90AB1, HSPA8, NEDD4L, HNRNPA2B1, ASPH, RPS12, MARCHF4, CALD1, SAMD4A, LIMA1, TEAD1, HDAC9, RPS8, RPL37A, EFNA5, RPL12, ASAP1, HIVEP2,
LDHA, RPS2, RPS17, APLP2, RPL5, RPL7, SDCCAG8, RACK1, MYH9, NAP1L1, RPL26, NAV3, INTS6, MSN, SLC2A3, EIF3A, KTN1, PPP3CA, PPP1R15A, EIF4G2, LOC102724023, EEF1G, MT2A, PRKCE, BRD2,
GOLGB1, PRRC2C, DNAJC5, HMGA2, TPM3, RPL36, EIF5B, DNAJA1, RPS4X, SON, RPL14, RPL9, DOCK4, RPS19, CDK6, SET, RPL18, PLOD2, ADAM32, MCTP1, SLC25A3, IGF2BP2, RPL32, TLN1, EIF4G3,
SRRM2, EIF1, RPL4, BNIP3, NACA, RUNX1, ZSWIM6, DYNC1H1, MGAT5, FLNA, EEF1A1, RPLP2, ABL2, ZCCHC7, RASSF8, DSCAM, ITGA2, TRIM44, BNIP3L, GPHN, TRIP12, ADAMTS6, GOLGA4, RPL13A, RPS27A

Decreased expression (100):
MMP12 GPC6 SLC8A1 GAPDH PLEKHA5 CD109 ELL2 UGCG ERO1A FNDC3B VCL FN1 ADAM9 CDK17 KLF7 ZNF292 C2CD2 KCNMA1 WSB1 HAS2 NAMPT YWHAZ TOP2A TNNC1 PDE4D
HSP90B1 SPAG9 APBB2 BMPR2 P4HA1 ZMYM2 RBMS1 NUP58 RBPJ BNC2 FOXP1 LSAMP ITGB1 UBR5 PTBP3 SERPINE1 MDM2 PTK2 GNAS TPM4 TANC2 ZFAND3 RLF MED13L ZNF207
HP1BP3 NUCKS1 ANXA2 IFI16 NRP2 SMAD3 PNISR RIGI RBM39 KDM3A LRRFIP1 PAN3 HILPDA RTN4 NLGN1 MCL1 ADAM19 DNER NUP153 SETD5 CHST11 PHACTR1 REV3L PDPK1 ABCA1
NFKBIZ PTMA LPP ERBIN ITGAV CCNL1 USP3 TFG HMGA1 ATP13A3 NTM NPC1 MARCHF6 CNOT2 RAB6A HIF1A PHLDA1 TENM2 MKLN1 RAD21 STRN3 GLMN CD44 WAC PDIA3
